# Increased/decreased resistance to virus in Vero-E6|VERO C1008, Virus: MERS-CoV (EMC/ 2012) 0.1 MOI

Organism: Chlorocebus sabaeus
Source: BioGRID ORCS
Library: CRISPRn subpool library (CP1564) (Wilen, 2020) (CRISPRn, knockout, Cas9-v2)
Format: Pool, positive and negative selection
Genes scored: 729
Analysis: Delta Z scores
Hit criterion: Score.1 (Z-score) > 2.17 OR Score.1 (Z-score) < -2.17
Study: Wei J (2020), PMID 33147444

The viral screen identified genes that confer resistance (pro-viral) or sensitization (anti-viral) when targeted by sgRNAs, with a minimum FDR of 0.03 for non-targeting controls. These are indicated by a positive Z-score for enrichment (pro-viral genes knocked out) or depletion (anti-viral genes knocked out), respectively.

Hits (271):
DPP4, CTSL, ARID1A, KMT2D, ELOA, KDM6A, PCBD1, SMARCC1, EP300, SMARCB1, SIAH1, DYRK1A, RBM10, DPF2, ZC3H15, SMARCD2, CREBBP, SMARCD1, SIK1B, SIK1, SPTY2D1, BCORL1, SMARCA4, CHD7, ORC4,
ZNF628, OTUD6B, INACTIVE_4T_14, TAF5L, CUL1, BCL6, SENP8, HNRNPA2B1, IER5L, PI4KB, FBXO42, E2F5, NO_SITE_13, JMJD6, SUV39H2, SKP1, CTCF, RPEL1, DAP3, POP5, RARS2, COASY, SMARCC2, INACTIVE_5T_11, PCGF6,
WDR82, PPP1R8, SMURF2, CCNL1, SMG5, POTENTIALLY_ACTIVE_3, MRPL32, PYCR2, RPS21, INACTIVE_4T_1, GMPS, TOPORS, VPS13D, ERCC2, CNBP, UROD, TRIM33, ATG3, GATB, INACTIVE_4T_6, PCGF2, MRPL3, PFDN5, MRPL45, E2F3,
SSB, INACTIVE_5T_9, INACTIVE_5T_8, HSD17B10, PUS3, TUBE1, MRPS33, CBX8, TGIF2, DPAGT1, INACTIVE_4T_4, YRDC, DDX28, ID2, UBE2H, ACTL6A, MRPS34, CDIPT, DSCC1, SRSF7, TRMT6, INACTIVE_4T_15, INACTIVE_4T_7, PHF6, STRADA,
ACVR1C, MTG2, DERPC, RESF1, PGGT1B, NKRF, MRPS25, MRPS7, MRPS27, KEAP1, DOLK, NO_SITE_8, VRK1, MRE11, PPP4R1, GEMIN2, TIMM10, STK11, NO_SITE_7, MOCS3, MRPL38, ELP1, MVD, KDM3B, DDX42,
TKT, PARS2, ASB7, ARL2-SNX15, ARL2, RTCB, RPE, NSMCE4A, PPIE, WRAP73, DNAJC11, MRPL16, GGPS1, LOC107984655, CTU1, RPS6KB1, OTOL1, INTS10, NDOR1, PGAP2, MRPS11, BIRC6, LOC100128540, TEDC1, ZNF250,
TAF13, ID1, G6PD, INACTIVE_4T_3, NO_SITE_11, MNAT1, GLMN, SARS2, HYOU1, MRPS12, LOC103247084, TUFM, NSMCE1, PYROXD1, IDI1, MRPL13, VARS2, EMC2, TWNK, GTF3C3, PPP2R1A, TSLIG1, ATRX, EIF2AK4, MRPL47,
LOC103230584, VEZT, VTA1, CDK7, FEN1, POTENTIALLY_ACTIVE_2, LOC643387, XPO5, MRPS30, WRAP53, XRCC2, AAGAB, NXT1, PIAS1, RNASEH2B, ELP6, DPM1, ADAT2, ZBTB14, UBXN7, DOHH, AASDHPPT, KDM8, RAD50, TGIF1,
SMC5, BCOR, NMT1, SNRNP40, ORC3, TFRC, HARS2, ELL, HSCB, RPUSD4, ANKRD49, RCOR1, GTF3C4, POLR1E, DTYMK, STN1, ADAT3, MRPS18A, MRPL57, CHURC1-FNTB, PIGX, ITGAV, DARS2, SLC25A26, PIGC,
NSMCE3, PPIL1, VPS72, SP1, E2F4, GEMIN8, FDXR, SMAD4, PIGH, TARDBP, HEMK2, CAB39, PIGV, FNTB, TRMT61A, SMAD7, EARS2, ELP2, MYC, TRAF3, MATR3, PSME3, KDM1A, METTL16, AARS2,
ACTR6, DNLZ, ZMYM2, LARS2, KAT14, HSPA14, FH, SETDB1, PIGO, RBX1, BPTF, YARS2, MRPL2, PIGP, SMARCA5, PIGA, URM1, ILK, PIGB, NUDCD3, DAZAP2

Cells: Vero-E6|VERO C1008 (African green monkey kidney cell line)
Setup: Virus Exposure, 7 Days, Virus: MERS-CoV (EMC/ 2012) 0.1 MOI
Phenotype: response to virus
